Organism: Homo sapiens
Source: Enrichr library LINCS L1000 Chem Pert
Set type: genes differentially expressed after treatment with a drug or compound
Resource: https://clue.io/

Up-regulated or higher (38):
- NIBAN1 (niban apoptosis regulator 1)
- HSPA5 (heat shock protein family A (Hsp70) member 5)
- DNAJB1 (DnaJ heat shock protein family (Hsp40) member B1)
- KDM5D (lysine demethylase 5D)
- HSPA6 (heat shock protein family A (Hsp70) member 6)
- RPS4Y1 (ribosomal protein S4 Y-linked 1)
- JMJD6 (jumonji domain containing 6, arginine demethylase and lysine hydroxylase)
- JCHAIN (joining chain of multimeric IgA and IgM)
- IGKV4-1 (immunoglobulin kappa variable 4-1)
- MANF (mesencephalic astrocyte derived neurotrophic factor)
- HSPH1 (heat shock protein family H (Hsp110) member 1)
- XBP1 (X-box binding protein 1)
- HSPA8 (heat shock protein family A (Hsp70) member 8)
- IGLJ3 (immunoglobulin lambda joining 3)
- IGHM (immunoglobulin heavy constant mu)
- HSP90AA1 (heat shock protein 90 alpha family class A member 1)
- PDIA4 (protein disulfide isomerase family A member 4)
- SRPX (sushi repeat containing protein X-linked)
- CTSE (cathepsin E)
- SDF2L1 (stromal cell derived factor 2 like 1)
- NUCB2 (nucleobindin 2)
- IGLV2-23 (immunoglobulin lambda variable 2-23)
- EIF1AY (eukaryotic translation initiation factor 1A Y-linked)
- HERPUD1 (homocysteine inducible ER protein with ubiquitin like domain 1)
- DLK1 (delta like non-canonical Notch ligand 1)
- HSP90B1 (heat shock protein 90 beta family member 1)
- DNAJB9 (DnaJ heat shock protein family (Hsp40) member B9)
- HYOU1 (hypoxia up-regulated 1)
- CRELD2 (CRELD disulfide isomerase 2)
- IGL (immunoglobulin lambda locus)
- PDIA6 (protein disulfide isomerase family A member 6)
- BAG3 (BAG cochaperone 3)
- IGKV1-5 (immunoglobulin kappa variable 1-5)
- IGKC (immunoglobulin kappa constant)
- DDIT3 (DNA damage inducible transcript 3)
- DDIT4 (DNA damage inducible transcript 4)
- IGHD (immunoglobulin heavy constant delta)
- DDX3Y (DEAD-box helicase 3 Y-linked)

Down-regulated or lower (23):
PRPF4, ESR1, TPM4, CNTNAP2, CD24, FLNB, CST1, SLC7A7, SULF1, TFF1, XIST, LEF1, TOX3, SCGB2A2, CRABP2, YME1L1, IER3, SERPINI1, SERPINA5, PLAAT3, TNC, ADD3, RCAN1

Gene set: LJP005 BT20 3H-NVP-AUY922-10
